tanespimycin-1206
Homo sapiens, Harmonizome dataset CMAP Signatures of Differentially Expressed Genes for Small Molecules

Set type: small molecule perturbation
Association: gene-small molecule associations by differential expression of gene following small molecule perturbation
Measurement: gene expression by microarray

Increased expression (100):
HNRNPD ARHGDIA APP BCL2A1 SLC24A1 STIP1 ZC3H7B METTL16 HSPA5 PDS5A CD55 TMEM53 RPS3A MANF SAT1 HERPUD1 HSPE1 FKBP15 STK16 NFATC3 NNMT RPL10 HMGCS1 MED1 ANXA10
CALR ZBED2 HSP90AB1 SDF2L1 HSP90B1 KHSRP DNAJA1 FKBP10 GABARAPL1 RGS2 HSPB8 PDIA4 JPT2 DNAAF1 EGF DNAJB4 DNAJB1 ZNF227 ASF1A OXTR TMEM50B KRT6A IL7R SPAG7 PPIL2
HSPA4 CD58 FBN2 CTH RUNX1 CPEB1 FKBP4 CACYBP HSPA1A NACA CHORDC1 GRK6 HSPH1 MAP3K7CL TRIM2 FAM174B SERPINH1 HSPA6 HSPB1 WDR33 HSPA4L AKR1C1 DNAJC3 REX1BD PTGES
PDZD2 BAG3 COMMD10 PCYT1A AHSA1 KDM4A HIKESHI PBX2 MAP7 RGS4 BUB1 CCN2 DUSP1 NAP1L2 GAL3ST4 IL22 CSRP2 RAI2 PTHLH CPLANE1 IL33R TM4SF1 MBOAT7 PRKAR1B DMBT1

Decreased expression (97):
ARFGAP1 ARHGEF16 BCOR BIRC3 C21orf91 CCL20 CDC7 CDKN1A CFAP44 CHPF CLDN14 CLSPN CTAGE9 CTSK DMTN DNAJC22 EPN3 ERF FLCN GABBR1 GBX2 GINS4 GPRIN2 GTF2H3 H3C8
HDAC4 HDAC5 HDAC9 HECTD3 HERC6 HP1BP3 IER2 IFT22 IL24 INHBB INPPL1 JUNB KIAA0513 KIF20A LRRC37A3 LRRC8E MANBA MCM10 MFSD11 MVP NDRG1 NFKBIA NOCT NUP42 PAK3
PAM16 PHACTR4 PIP5K1C PRRG4 PTK6 RAB15 RECQL4 RFWD3 RHOB RPL13P5 RPS6KA4 SCHIP1 SETBP1 SIGLEC15 SIM2 SNPH SSR3 STAG3L1 STC2 SUPT5H SUZ12P1 TAP1 TDRD7 TESK2 THOP1
TMEM156 TNFSF15 TNRC6B TPCN1 TRIM9 TRMT2B TROAP TTLL12 USP36 VASP WDR76 XPNPEP3 XRCC2 ZBED1 ZBTB5 ZNF264 ZNF408 ZNF430 ZNF611 ZNF652 ZNF721 ZNF84
